Organism: Homo sapiens
Source: Harmonizome dataset Tahoe Therapeutics Tahoe 100M Perturbation Atlas
Set type: drug perturbation
Association: gene-drug perturbation associations by differential expression of gene following drug perturbation
Measurement: gene expression by RNA-seq

Increased expression (100):
COL6A3, FAM13A, GNPDA1, TMSB10, MDM2, KCNMA1, SLC2A1, HELZ, HYCC1, PGK1, FNIP1, GBE1, EIF1, ITGA5, EYA1, TNKS, PTCHD4, HSPA9, CADM1, PTMA, ADM, P4HB, HLA-B, RPL35A, HSPA5,
HILPDA, SQSTM1, LCORL, SBF2, ZCCHC7, CD109, MAD1L1, ZNF395, MBD5, OGA, SLC7A11, GARS1, COPA, FTL, TMED9, HERC3, HSPA8, INSIG2, RAB1A, TFG, SETD5, ANK2, SDK1, PMM2, SEC61A1,
EIF2AK3, TENT5A, NAP1L4, HLA-A, TPT1, GOLGA4, LPP, ENO2, PIK3C2A, USP3, HMBOX1, ANKIB1, MIDEAS, SRP54, RPL23, PRELID2, FHIP1A, EIF4B, RPL13A, RPS8, P4HA1, SEC23A, SFXN1, UBE2O, CDK19,
IGFBP3, WDR45B, MAP3K13, SNX13, HDLBP, NAV2, SPTY2D1, PDPK1, TMEM39A, KDM4B, CNOT2, TTC3, TGFBI, SUCO, PDK3, PDIA6, FLNA, MARCHF6, RAPGEF6, LENG8, TAS2R14, SEC31A, CALR, RPL7A, MXI1

Decreased expression (100):
- MT2A (metallothionein 2A)
- CD44 (CD44 molecule (IN blood group))
- NALF1 (NALCN channel auxiliary factor 1)
- ASPH (aspartate beta-hydroxylase)
- AKAP12 (A-kinase anchoring protein 12)
- ITGA2 (integrin subunit alpha 2)
- LOX (lysyl oxidase)
- GAPDH (glyceraldehyde-3-phosphate dehydrogenase)
- OSMR (oncostatin M receptor)
- HSP90AB1 (heat shock protein 90 alpha family class B member 1)
- PLOD2 (procollagen-lysine,2-oxoglutarate 5-dioxygenase 2)
- KYNU (kynureninase)
- STC1 (stanniocalcin 1)
- NAMPT (nicotinamide phosphoribosyltransferase)
- HSP90B1 (heat shock protein 90 beta family member 1)
- PHLDA1 (pleckstrin homology like domain family A member 1)
- NAV3 (neuron navigator 3)
- RTN4 (reticulon 4)
- EGFR (epidermal growth factor receptor)
- FN1 (fibronectin 1)
- CXCL8 (C-X-C motif chemokine ligand 8)
- NPC1 (NPC intracellular cholesterol transporter 1)
- ELL2 (elongation factor for RNA polymerase II 2)
- PKM (pyruvate kinase M1/2)
- RPS2 (ribosomal protein S2)
- SMURF2 (SMAD specific E3 ubiquitin protein ligase 2)
- MSN (moesin)
- MKI67 (marker of proliferation Ki-67)
- GLIS3 (GLIS family zinc finger 3)
- KPNA4 (karyopherin subunit alpha 4)
- IMMP2L (inner mitochondrial membrane peptidase subunit 2)
- TFPI (tissue factor pathway inhibitor)
- DOCK5 (dedicator of cytokinesis 5)
- IQCJ-SCHIP1 (IQCJ-SCHIP1 readthrough)
- MYO10 (myosin X)
- SEMA3A (semaphorin 3A)
- FNDC3B (fibronectin type III domain containing 3B)
- IL6ST (interleukin 6 cytokine family signal transducer)
- RPL3 (ribosomal protein L3)
- TXNRD1 (thioredoxin reductase 1)
- NR3C1 (nuclear receptor subfamily 3 group C member 1)
- SIPA1L1 (signal induced proliferation associated 1 like 1)
- USP34 (ubiquitin specific peptidase 34)
- SEPTIN9 (septin 9)
- IGF2BP3 (insulin like growth factor 2 mRNA binding protein 3)
- VEGFC (vascular endothelial growth factor C)
- TRIO (trio Rho guanine nucleotide exchange factor)
- MT1X (metallothionein 1X)
- NAV1 (neuron navigator 1)
- ERBIN (erbb2 interacting protein)
- ANO6 (anoctamin 6)
- CLMP (CXADR like cell adhesion molecule)
- DCBLD2 (discoidin, CUB and LCCL domain containing 2)
- LIMS1 (LIM zinc finger domain containing 1)
- SPRED1 (sprouty related EVH1 domain containing 1)
- BIRC2 (baculoviral IAP repeat containing 2)
- PTPN14 (protein tyrosine phosphatase non-receptor type 14)
- WWTR1 (WW domain containing transcription regulator 1)
- SRGAP1 (SLIT-ROBO Rho GTPase activating protein 1)
- KTN1 (kinectin 1)
- PITPNC1 (phosphatidylinositol transfer protein cytoplasmic 1)
- MAP4K4 (mitogen-activated protein kinase kinase kinase kinase 4)
- PTPN12 (protein tyrosine phosphatase non-receptor type 12)
- GOLGB1 (golgin B1)
- CALD1 (caldesmon 1)
- TNIP1 (TNFAIP3 interacting protein 1)
- TIMP1 (TIMP metallopeptidase inhibitor 1)
- CAPN2 (calpain 2)
- PARP14 (poly(ADP-ribose) polymerase family member 14)
- CCND1 (cyclin D1)
- MYCBP2 (MYC binding protein 2)
- SLC14A1 (solute carrier family 14 member 1 (Kidd blood group))
- NRDC (nardilysin convertase)
- TNS3 (tensin 3)
- BPTF (bromodomain PHD finger transcription factor)
- ERRFI1 (ERBB receptor feedback inhibitor 1)
- ACTR3 (actin related protein 3)
- PHC2 (polyhomeotic homolog 2)
- DGKD (diacylglycerol kinase delta)
- RAI14 (retinoic acid induced 14)
- CASP4 (caspase 4)
- MCTP2 (multiple C2 and transmembrane domain containing 2)
- STAT3 (signal transducer and activator of transcription 3)
- DNMBP (dynamin binding protein)
- BMPR2 (bone morphogenetic protein receptor type 2)
- RUNX1 (RUNX family transcription factor 1)
- HSP90AA1 (heat shock protein 90 alpha family class A member 1)
- FRMD6 (FERM domain containing 6)
- ETV1 (ETS variant transcription factor 1)
- ARHGAP31 (Rho GTPase activating protein 31)
- SKIL (SKI like proto-oncogene)
- TNIP3 (TNFAIP3 interacting protein 3)
- TAF1 (TATA-box binding protein associated factor 1)
- TJP1 (tight junction protein 1)
- COL5A2 (collagen type V alpha 2 chain)
- TRPC1 (transient receptor potential cation channel subfamily C member 1)
- LAMB1 (laminin subunit beta 1)
- PALM2AKAP2 (PALM2 and AKAP2 fusion)
- NABP1 (nucleic acid binding protein 1)
- PTPRD (protein tyrosine phosphatase receptor type D)

Set: Irinotecan (hydrochloride)_H4
Irinotecan (hydrochloride) perturbation in H4 cell line (Tahoe Therapeutics)
